# Dorzolamide (hydrochloride)_HOP62

Organism: Homo sapiens
Source: Harmonizome dataset Tahoe Therapeutics Tahoe 100M Perturbation Atlas
Set type: drug perturbation
Association: gene-drug perturbation associations by differential expression of gene following drug perturbation
Measurement: gene expression by RNA-seq

Dorzolamide (hydrochloride) perturbation in HOP62 cell line (Tahoe Therapeutics)

Increased expression (100):
- GAPDH (glyceraldehyde-3-phosphate dehydrogenase)
- SERPINE1 (serpin family E member 1)
- ELL2 (elongation factor for RNA polymerase II 2)
- PABPC1 (poly(A) binding protein cytoplasmic 1)
- MT2A (metallothionein 2A)
- NAMPT (nicotinamide phosphoribosyltransferase)
- FAM13A (family with sequence similarity 13 member A)
- CDCP1 (CUB domain containing protein 1)
- AXL (AXL receptor tyrosine kinase)
- USP3 (ubiquitin specific peptidase 3)
- HIF1A (hypoxia inducible factor 1 subunit alpha)
- EIF1 (eukaryotic translation initiation factor 1)
- ERO1A (endoplasmic reticulum oxidoreductase 1 alpha)
- TIMP1 (TIMP metallopeptidase inhibitor 1)
- NGLY1 (N-glycanase 1)
- ZNF292 (zinc finger protein 292)
- ARRDC3 (arrestin domain containing 3)
- SLC6A6 (solute carrier family 6 member 6)
- BHLHE40 (basic helix-loop-helix family member e40)
- SYAP1 (synapse associated protein 1)
- NUP58 (nucleoporin 58)
- GOLGA4 (golgin A4)
- KMT2E (lysine methyltransferase 2E (inactive))
- TOP2A (DNA topoisomerase II alpha)
- UGCG (UDP-glucose ceramide glucosyltransferase)
- RNF145 (ring finger protein 145)
- ATP13A3 (ATPase 13A3)
- RNMT (RNA guanine-7 methyltransferase)
- SPAG9 (sperm associated antigen 9)
- WDR45B (WD repeat domain 45B)
- NDUFV2 (NADH:ubiquinone oxidoreductase core subunit V2)
- LOC112694756 (uncharaterized LOC112694756)
- FOSL1 (FOS like 1, AP-1 transcription factor subunit)
- UBC (ubiquitin C)
- HSP90AB1 (heat shock protein 90 alpha family class B member 1)
- RTN4 (reticulon 4)
- MT1X (metallothionein 1X)
- UBA6 (ubiquitin like modifier activating enzyme 6)
- TOP2B (DNA topoisomerase II beta)
- FTH1 (ferritin heavy chain 1)
- ICAM1 (intercellular adhesion molecule 1)
- MIS18BP1 (MIS18 binding protein 1)
- HOOK2 (hook microtubule tethering protein 2)
- DOT1L (DOT1 like histone lysine methyltransferase)
- RBPJ (recombination signal binding protein for immunoglobulin kappa J region)
- NECTIN2 (nectin cell adhesion molecule 2)
- SPARC (secreted protein acidic and cysteine rich)
- FHIP1A (FHF complex subunit HOOK interacting protein 1A)
- YES1 (YES proto-oncogene 1, Src family tyrosine kinase)
- HILPDA (hypoxia inducible lipid droplet associated)
- RB1CC1 (RB1 inducible coiled-coil 1)
- POLR2A (RNA polymerase II subunit A)
- ATP2B1 (ATPase plasma membrane Ca2+ transporting 1)
- RPL4 (ribosomal protein L4)
- ADAM17 (ADAM metallopeptidase domain 17)
- SNX9 (sorting nexin 9)
- RBM39 (RNA binding motif protein 39)
- RLF (RLF zinc finger)
- BHLHE41 (basic helix-loop-helix family member e41)
- PJA2 (praja ring finger ubiquitin ligase 2)
- ZNF148 (zinc finger protein 148)
- CCNL1 (cyclin L1)
- TWSG1 (twisted gastrulation BMP signaling modulator 1)
- YBX3 (Y-box binding protein 3)
- TXNIP (thioredoxin interacting protein)
- KLF7 (KLF transcription factor 7)
- PPP2R2A (protein phosphatase 2 regulatory subunit Balpha)
- RPS18 (ribosomal protein S18)
- MAP3K2 (mitogen-activated protein kinase kinase kinase 2)
- TXNRD1 (thioredoxin reductase 1)
- RNF24 (ring finger protein 24)
- CD109 (CD109 molecule)
- ADM (adrenomedullin)
- PER1 (period circadian regulator 1)
- HERC3 (HECT and RLD domain containing E3 ubiquitin protein ligase 3)
- STC1 (stanniocalcin 1)
- AKAP10 (A-kinase anchoring protein 10)
- EGR1 (early growth response 1)
- HJURP (Holliday junction recognition protein)
- NR1D2 (nuclear receptor subfamily 1 group D member 2)
- JUN (Jun proto-oncogene, AP-1 transcription factor subunit)
- SNAP25 (synaptosome associated protein 25)
- TNFRSF10B (TNF receptor superfamily member 10b)
- CENPF (centromere protein F)
- GPCPD1 (glycerophosphocholine phosphodiesterase 1)
- B4GALT5 (beta-1,4-galactosyltransferase 5)
- SLC2A3 (solute carrier family 2 member 3)
- RICTOR (RPTOR independent companion of MTOR complex 2)
- CHD1 (chromodomain helicase DNA binding protein 1)
- PRKRIP1 (PRKR interacting protein 1)
- KCNK1 (potassium two pore domain channel subfamily K member 1)
- CKAP2 (cytoskeleton associated protein 2)
- NFKBIZ (NFKB inhibitor zeta)
- G0S2 (G0/G1 switch 2)
- FTL (ferritin light chain)
- CLEC1B (C-type lectin domain family 1 member B)
- CDK17 (cyclin dependent kinase 17)
- CSNK1E (casein kinase 1 epsilon)
- KDM1A (lysine demethylase 1A)
- NPTN (neuroplastin)

Decreased expression (100):
- KCNMA1 (potassium calcium-activated channel subfamily M alpha 1)
- HMGA2 (high mobility group AT-hook 2)
- COL5A1 (collagen type V alpha 1 chain)
- CDH13 (cadherin 13)
- EXT1 (exostosin glycosyltransferase 1)
- ASPH (aspartate beta-hydroxylase)
- TRIO (trio Rho guanine nucleotide exchange factor)
- NAV1 (neuron navigator 1)
- COL6A3 (collagen type VI alpha 3 chain)
- NALF1 (NALCN channel auxiliary factor 1)
- FN1 (fibronectin 1)
- AHNAK (AHNAK nucleoprotein)
- MYO10 (myosin X)
- DST (dystonin)
- SIPA1L3 (signal induced proliferation associated 1 like 3)
- AGAP1 (ArfGAP with GTPase domain, ankyrin repeat and PH domain 1)
- MAML3 (mastermind like transcriptional coactivator 3)
- PRELID2 (PRELI domain containing 2)
- COL6A1 (collagen type VI alpha 1 chain)
- VCL (vinculin)
- GLIS3 (GLIS family zinc finger 3)
- ATXN1 (ataxin 1)
- RAI14 (retinoic acid induced 14)
- DIAPH2 (diaphanous related formin 2)
- FMN1 (formin 1)
- TANC2 (tetratricopeptide repeat, ankyrin repeat and coiled-coil containing 2)
- PRKCA (protein kinase C alpha)
- RFX8 (regulatory factor X8)
- HSP90B1 (heat shock protein 90 beta family member 1)
- ZBTB20 (zinc finger and BTB domain containing 20)
- ACTG1 (actin gamma 1)
- TAS2R14 (taste 2 receptor member 14)
- EGFR (epidermal growth factor receptor)
- PITPNC1 (phosphatidylinositol transfer protein cytoplasmic 1)
- RAD51B (RAD51 paralog B)
- GNB1 (G protein subunit beta 1)
- GBE1 (1,4-alpha-glucan branching enzyme 1)
- AFF3 (ALF transcription elongation factor 3)
- LPP (LIM domain containing preferred translocation partner in lipoma)
- ARHGAP22 (Rho GTPase activating protein 22)
- SMYD3 (SET and MYND domain containing 3)
- BRIP1 (BRCA1 interacting DNA helicase 1)
- PTK2 (protein tyrosine kinase 2)
- PFKFB4 (6-phosphofructo-2-kinase/fructose-2,6-biphosphatase 4)
- HSPA5 (heat shock protein family A (Hsp70) member 5)
- EFNA5 (ephrin A5)
- IMMP2L (inner mitochondrial membrane peptidase subunit 2)
- TMSB10 (thymosin beta 10)
- HNRNPA2B1 (heterogeneous nuclear ribonucleoprotein A2/B1)
- IGF1R (insulin like growth factor 1 receptor)
- ANXA2 (annexin A2)
- INTS6 (integrator complex subunit 6)
- BICD1 (BICD cargo adaptor 1)
- COL6A2 (collagen type VI alpha 2 chain)
- DCBLD2 (discoidin, CUB and LCCL domain containing 2)
- ERC1 (ELKS/RAB6-interacting/CAST family member 1)
- NABP1 (nucleic acid binding protein 1)
- PLOD2 (procollagen-lysine,2-oxoglutarate 5-dioxygenase 2)
- SIPA1L1 (signal induced proliferation associated 1 like 1)
- KIAA1549L (KIAA1549 like)
- SAMD4A (sterile alpha motif domain containing 4A)
- MBD5 (methyl-CpG binding domain protein 5)
- FRMD4A (FERM domain containing 4A)
- LAMB3 (laminin subunit beta 3)
- IL1RAPL1 (interleukin 1 receptor accessory protein like 1)
- LAMC1 (laminin subunit gamma 1)
- DTNA (dystrobrevin alpha)
- CCDC91 (coiled-coil domain containing 91)
- CLMP (CXADR like cell adhesion molecule)
- CXCL8 (C-X-C motif chemokine ligand 8)
- ZBTB38 (zinc finger and BTB domain containing 38)
- SUPT3H (SPT3 homolog, SAGA and STAGA complex component)
- CFAP20DC (CFAP20 domain containing)
- FER (FER tyrosine kinase)
- HSP90AA1 (heat shock protein 90 alpha family class A member 1)
- HERC4 (HECT and RLD domain containing E3 ubiquitin protein ligase 4)
- WWOX (WW domain containing oxidoreductase)
- ANTXR1 (ANTXR cell adhesion molecule 1)
- CANX (calnexin)
- FBXL7 (F-box and leucine rich repeat protein 7)
- SPOCK1 (SPARC (osteonectin), cwcv and kazal like domains proteoglycan 1)
- CUX1 (cut like homeobox 1)
- GRB10 (growth factor receptor bound protein 10)
- ITPR2 (inositol 1,4,5-trisphosphate receptor type 2)
- IQCJ-SCHIP1 (IQCJ-SCHIP1 readthrough)
- COL7A1 (collagen type VII alpha 1 chain)
- ANKRD12 (ankyrin repeat domain 12)
- ZSWIM6 (zinc finger SWIM-type containing 6)
- AEBP2 (AE binding protein 2)
- GFPT2 (glutamine--fructose-6-phosphate transaminase 2)
- ANKRD11 (ankyrin repeat domain 11)
- ATRX (ATRX chromatin remodeler)
- PRSS23 (serine protease 23)
- ATG7 (autophagy related 7)
- UBE2E2 (ubiquitin conjugating enzyme E2 E2)
- NDRG1 (N-myc downstream regulated 1)
- DOCK5 (dedicator of cytokinesis 5)
- PRH1 (proline rich protein HaeIII subfamily 1)
- NAV3 (neuron navigator 3)
- CDK6 (cyclin dependent kinase 6)
